Set: Merimepodib
Species: Homo sapiens
Database: Enrichr library LINCS L1000 Chem Pert Consensus Sigs
Set type: genes differentially expressed after treatment with a drug or compound
Resource: https://maayanlab.cloud/sigcom-lincs/#/Download

Up-regulated or higher (242):
ABLIM1, ACE2, ACP5, ACYP2, ADA2, ADH1B, ADIRF, ADRB2, AGA, AGTR1, AKR1B10, AKR1C1, AKR1C2, AKR1C3, ALCAM, ALDH1A1, ALDH1A3, ALDH3A1, ALDH3B1, ALDOB, AMZ2, ANG, ANXA5, APOA1, AQP3,
ARHGEF3, ARL3, ATF3, ATRAID, AVPI1, BBIP1, BLNK, BMP6, CAPG, CARHSP1, CASP10, CCL5, CCNB1IP1, CCR2, CD2, CD3D, CD52, CD9, CDKN1A, CEACAM6, CENPU, CES1, CETN2, CHEK2, CHMP5,
CIAO2B, CLCA2, CLU, COBLL1, COPS7A, COX5B, COX6B1, CRIP1, CRIP2, CSGALNACT1, CST3, CSTA, CXCL10, CYP1B1, CYP2E1, DACH1, DCN, DCXR, DEFB1, DHRS3, DHRS7, DIPK1A, DRAM1, DRC9, DUSP6,
DYNLRB1, DYNLT3, DYRK3, EAPP, ELF3, ELK3, EMC7, EMP1, EMX2, F8, FCHSD2, FGF13, FGFR3, FKBP1B, FOLR1, FOSB, FUCA1, FXYD3, FZD6, GATM, GLUD1, GLUD2, GNAS, GNG11, GNPTAB,
GPNMB, GPX1, GSTA1, GSTM3, GSTO1, GSTP1, GSTZ1, GTF2H5, GTPBP8, HACD1, HBB, HERC5, HERC6, HLTF, HSBP1, HSD17B6, ICAM3, ID1, ID3, ID4, IDH2, IFI16, IFI27, IFI30, IFI44,
IFI44L, IFI6, IFIT1, IFIT5, IGFBP5, IL13RA2, IL1A, IL1RN, IRF9, ISG15, ISG20, KLF2, KLF4, KRT13, KRT6A, KYNU, LAGE3, LAMP3, LGALS3, LMCD1, LPXN, LRIF1, MAGEA3, MAGED2, MAL,
MALL, METRN, MFAP5, MLF1, MRPL40, MSLN, MSRB2, MT1F, MT1G, MX1, MYL6B, NDUFA1, NDUFAF3, NKX3-1, NPY, NR3C1, NRIP3, NRN1, NUDT9, NUPR1, NUSAP1, OAS2, PALLD, PALMD, PDLIM3,
PER3, PFDN5, PHYH, PLBD1, PLCB1, PLPP1, PMEPA1, POLD4, POLR2F, POLR2I, PPP1R3C, PPP2R3C, PPP3CA, PRKAG1, PRKCH, PSMA6, PSMB9, PTP4A1, QDPR, RAB11FIP2, RASGRP1, RBKS, RBM34, RCBTB2, RGS4,
RHCG, RHOB, RHOC, RRAS, S100A7, SERPINB2, SERPINB6, SLC25A14, SLC25A4, SLC2A10, SORBS2, SPAG4, SPP1, SSBP2, ST6GALNAC2, STAT1, STK38L, STN1, STOM, TBCB, TCFL5, TCIM, TFDP2, THBD, TM4SF1,
TMEM134, TMEM47, TMPRSS2, TNFAIP3, TNFSF10, TP53I3, TRMT112, TSPAN31, TSPAN7, UBL5, UGT2B28, UQCRQ, USP11, USP18, VLDLR, WASHC3, ZDHHC11

Down-regulated or lower (248):
CXCL2, CXCL13, DDAH1, FCGBP, NID2, HNRNPM, POSTN, COL6A2, POLR3G, DGKZ, PXDN, KBTBD11, EIF1AY, PRG2, RBM26, RSRP1, TERF1, CCR7, HSPA1A, EFNA5, PLEKHM1, MRPS2, LMNB2, PKD1, MMP9,
AZU1, CAPN15, LAPTM4B, GOLGA8A, SELENOP, KCNN2, CFD, LOXL2, FZD2, ITGAM, ZC3HAV1, ADCY1, APBB2, FKBP9, MUC5B, CDV3, DST, FBN2, AGRN, MACF1, GPM6B, TGFB1, DENND2A, MICAL2, MYH10,
SCGB2A2, PCGF3, SON, NFE2L3, SLCO4A1, SERPINH1, MUC2, ILF2, ATP1A2, LGALS4, BPIFA1, BRINP1, ORC1, LRP8, TPBG, PLCB4, CGA, ELAC2, ZZEF1, DNMT3A, AOC1, RNF4, TFF1, PEG10, ACADVL,
FNBP1, MGLL, COL6A1, NPDC1, SCGB1D2, COL18A1, TCN1, RTN2, ZNF91, ENOPH1, OLFML2B, RUNX3, PRTN3, LPCAT1, AVL9, PCOLCE, DDX3Y, PODXL, INSIG1, USP10, PNISR, TFRC, SLC35F2, AGO2, RNASE2,
TAF2, HSD3B1, IKZF1, ASS1, OLFM4, BAG3, PLS3, DNAJA1, WASHC5, NAV2, FSTL1, ETS1, NDUFS2, TUBB2B, NCAPD3, FGFR1, DOCK9, PRRC2C, HEPH, AGAP1, PLXNA1, ANGPT2, BSG, ANKRD11, INSR,
ISYNA1, PAXIP1, CXCL8, SPON2, CREB1, ZNF586, ELANE, EEF1A2, ZNF160, RAB11FIP1, PROM1, NXN, ADGRG2, TIMM22, AGPAT5, LPIN1, SLIT2, CD40, TNC, DNAJB6, NOTCH2NLA, RPS4Y1, CITED2, HSD17B2, CRABP1,
EXT1, FJX1, SCUBE2, TENT4A, EPCAM, OBSL1, PLXNC1, DNMT3B, LCP1, HMGCS1, RRBP1, PKP2, ATP8B1, NAT10, PDIA6, LSM5, VEGFA, KDM5D, MBP, DLD, CAMK2B, ITPKB, HEATR1, GAL, FUBP1,
OXTR, JAK1, UGT2B17, MAST2, DSG1, SFPQ, NLRP2, TENM4, PTDSS1, SEC14L1, NVL, KRT20, PNN, CDH11, TMEM158, HAUS3, CTSG, DSC1, FHOD3, NAP1L2, PIK3R1, ADGRE5, ZNF43, MYLK, MAEA,
GLA, OLFM1, LAMB1, DHCR7, TMEM176B, KPNA2, RARRES2, FOXJ3, JMJD6, COLEC12, CCND2, RFTN1, KLK6, RBM25, STK10, FASN, YME1L1, TRIO, USP47, NES, MXRA8, P3H1, MATN2, STUB1, SRPK1,
NXF1, PTPRE, SMARCD3, SLC75A1, CXCL14, CRMP1, MEST, PAEP, CALML3, LDHA, CLC, HSPA8, CLIP2, IL1R2, ATP1B2, CCT6A, TWIST1, SAMD4A, MS4A12, CXCL1, OPN3, NBPF10, PLPP2
